Perturbed factor: FOXM1 (DataSet_03_093)
Organism: Homo sapiens
Source: KnockTF
Method: differential expression after knockdown or knockout of a transcription factor or cofactor; direction is not given

Most changed genes, in the source's order (500):
OR4N2 GOLGA6L9 FOXM1 LCE2D MT1IP MMP23B OR6C3 TCEAL6 PRY TUBA1B KRTAP21-1 OR1N1 GON7 TUBA3E KRT6A RPL15 CPN1 KIR3DL1 OR10H1 RNASE3 BRD7P3 KRTAP20-1 IFITM3 PLAC8 RPS10P7
FCER1A ACSM2B ZNF267 RHD KRTAP4-12 DYNLL1 CAPNS2 CYP2A6 PRSS1 HTR1A KRTAP6-2 TFPI2 CCNG1 CDKN3 ST13P4 NDUFAF2 MT1M STX11 SLC26A2 ZNF616 UAP1 POT1 ANP32E EMC6 ZNF525
PIK3R3 IFNK FAM216B OR4M2 PPP1R27 ZNF468 MRS2 OR8S1 NOLC1 FIBIN CYP4A22 POM121L9P MT1JP DPH3P1 PRSS35 RHEB OR4D10 YBX1 TAS2R1 CCDC144A ADAM21 H2AC14 KRTAP9-4 OR10A4 RRAGC
EIF2S2 OR4D11 AZGP1 ZDHHC16 XAGE3 MAGEL2 CCR10 GFPT1 CCL8 VPS37C ZNF678 TMSB4X ANXA2P1 STX12 SLC41A1 GUSBP4 CEP19 KCNA10 OR4K1 XCL1 GOLGA8A WASF1 ZW10 MRGPRX1 STKLD1
ZNF83 ASCL3 TAS2R4 SPDYE1 SELL GK3 MED6 PRR4 TRAPPC2 WNT8B TMEM215 OR1L8 OR6C1 AASDH C17orf78 IL10RB SPOPL PSG8 KRTAP21-2 ERI1 H2BC6 ZNF273 CARNMT1 FIGN ZNF419
CALB2 OR7C2 ST3GAL5 IFNA17 RHOXF2 OR5M9 GANAB CRIPTO3 TMEM263 ANKRD36B ZSCAN29 C9orf163 CLEC6A CYP1B1 BICD2 QKI HSD17B7P2 PVRIG DMRTC1 RBMY1F OR10H4 GNG11 PTGER3 OR13J1 GPR22
OR52N1 OR8B8 LCE3C KRT81 GSTA2 ZNF701 DEFA6 HABP4 RGS19 BLOC1S6 OR5M3 RSPH10B SUMO2 CATSPER2P1 NXF2 ZNF271P SLC35B4 MICAL2 PPIC F13A1 MC3R KRTAP13-3 TSLIG1 RBM22 ADRA1D
MTM1 OR56A1 TPI1 REEP1 OR6C76 OR10AD1 RNF144B UCHL5 RRAGD MIP KPNA5 PROKR2 LOC286359 PRR23C TMPRSS11E SLC25A4 ANP32D MREG FFAR2 FLRT3 MPZL3 ARHGAP21 LZTFL1 DEGS2 PRDM7
HSDL2 AKR1C1 WFDC10B NPPA TIMM8B PIGH MFSD6 RNF168 OR4L1 CNBP AKTIP MLLT6 RPL4 PTHLH MT1L MIR137 RTP4 OR1S2 G3BP2 KIF20A ZNF480 ACTL7A SLC36A1 AQP4-AS1 ZNF680
RGS2 OPN1SW FAM187B STAP1 SMR3A EIF5A2 GPR21 DEFB1 VPREB1 CCNB1 SACK1C FCF1 SYNDIG1 LOX NUDT15 RPL23AP32 OMP FABP4 SLC35C1 FMO1 LOC100288797 ECEL1P2 PNMA2 NEK9 PRDX4
GEMIN8P4 SDHD G3BP1 RUSC1-AS1 HES7 RPL22 OR8J3 ZNF214 ATF1 GNGT2 PRSS3P2 MAN1A1 OR8D2 IER3IP1 TM4SF1 WRNIP1 LLPH UGT2B10 TTN NAA50 OR6T1 DOCK8-AS1 ASB11 OR52B4 TAS2R39
HAS3 IL36B SLC9A1 SLC1A3 IFNA21 TPTE2 ZNG1C CRIPTO POLE3 OR2C1 SPPL2A ZNF225 OR9G4 SUMO1P3 UBE3A KPNA2 RASSF8 LY6G6E PERM1 TDG OR1L6 MCAT ZNF430 FAM217B NFYB
RUNX2 BSDC1 UBE2D1 KLK1 RAP1B ZNF558 HMGN1 ZNF721 KIR2DL1 POTEB GRIN1 FCHSD2 CDKN1A DHRS4 OR10G9 DUSP21 DDIAS ZNF429 SSR4P1 PGAM2 ATP6V0A1 MOCS3 MTARC1 PHF5A TMED5
RPS19 PRRG4 ZNF138 GAS8-AS1 MTFR1L TCN1 CASP7 PTGS2 ABHD17A EIF2S3 MED11 ZNF14 C5AR1 SHC3 OR5AP2 CXCR2 PDHA2 OR9K2 OR1A2 INIP RBM7 PRMT6 KRABD4 CHRM1 BORCS7
LOC92973 H4C8 UXS1 SETD7 SPANXD KLHL2 PSMC3 ZNF302 LSM14B KIAA0232 JPX CCDC125 OR2V2 RMDN1 RAB8B ALYREF HEATR5A ZNF426 RAB1A HBZ WFIKKN2 EIF1AX PLN LHB TAS2R3
MSTO1 TOMM20 ITPK1 PPP2R1B GPRC5B BET1 FUCA1 USP29 DGKE SACK1E CCDC89 OR52I2 OR51I1 MT1DP KAAG1 DYNLT3 FAT4 OR51E1 GPC5 SLPI AIDA GZMK PEX13 OR2L8 MT1G
PDGFC ADHFE1 OR4C11 ZNF569 KLF6 ZNF774 TDRD10 ROPN1L MRPL33 TSPAN31 CXCL8 PIK3CA LINC01555 SACK1D MATN3 XG SPATA32 CAST NT5DC3 KRTAP2-4 MAGEA10 ECHDC1 FST OR9G1 HAUS1
S100A8 TMX3 KCNJ2 LRRC8B CST4 TAAR2 OR56A4 IL6ST MKNK2 MUCL1 MAPK8IP2 ERCC6L TSPYL1 SFT2D1 HNF1A-AS1 HMBS TMEM164 OR2D2 CYP2F1 OR4K13 HEXA-AS1 TNFRSF10D ZNF121 SPINK6 PANX3
ZNF33A THOC7 TMEM14C SFXN1 OR6A2 APIP OGFR IRF2 ZNF792 OR2G3 SLC18A1 GOLGA2P5 KIFBP GPR32 MORF4L1 IL1B ZNF618 POTEM DEFB126 FLJ13224 OR2A2 OR56B1 OR7G2 LSM1 OR1D2
DHX37 INE1 CHRM2 IER2 LRRC8D WASL TMEM144 PYY OR9A2 CCR1 SCCPDH PSG6 DOT1L RPS27L FCGR2A ATP7A CCRL2 WASF3 CCNG2 ANXA2P2 LOC440173 TAS2R31 ABCA11P NSG1 GPR183
